Mirin
Homo sapiens, Enrichr library LINCS L1000 Chem Pert Consensus Sigs

Set type: genes differentially expressed after treatment with a drug or compound
Resource: https://maayanlab.cloud/sigcom-lincs/#/Download

Up-regulated or higher (244):
ABL1, ABLIM1, ACSL3, ACSM3, AGPAT5, AHSA1, AKR1B10, ALB, ALCAM, ALDH1A1, ANKRD10, ANO1, ANXA3, AP1M2, APOA1, APOB, ARAP2, AREL1, ARHGAP29, ARHGEF3, ARPP19, ASRGL1, ATP6V0E2, BAG3, BAG5,
BEX1, BMP2, BTG3, CAPN6, CASP10, CAST, CAV1, CCDC86, CCT5, CD44, CDA, CDV3, CEACAM1, CFB, CGA, CHERP, CHORDC1, CNN3, COL4A5, COL4A6, CORO1C, CPE, CPSF1, CREB3L2, CRIP1,
CST3, CXADR, CXCL11, CYBB, DDX39A, DHCR7, DIO2, DKK1, DLST, DNAJB1, DNAJB6, DNTTIP2, DTX4, EIF2S3, EIF4B, EIF4G1, EIF5A, EIF5B, EMP3, EPCAM, ERAP1, F5, FAM169A, FASN, FASTKD5,
FBN2, FHL1, FHL2, FLNA, FOLR1, GLIPR1, GNA11, GPC3, GRB10, GSDME, HDGF, HERC5, HERPUD1, HGD, HGS, HMGCS1, HNRNPM, HP, HSP90AA1, HSPA1A, HSPA6, HSPA8, HSPB1, HSPD1, HSPH1,
IFIH1, IFRD2, IQCK, IRAK1, ITGA3, ITIH2, JMJD6, JRKL, KANK1, KCNB1, KDELR1, KIAA0040, KIF20A, KLK5, KRT17, KRT18, KRT23, KRT7, KRT8, LAMC2, LAPTM4B, LIMS1, LRRC59, LSG1, LSM12,
LTA4H, LTF, LUC7L3, MAOA, MAOB, MAP2, MARCKS, MBD2, MED17, MELK, MEX3C, MLXIP, MMP7, MRPS16, MS4A3, MSN, MT1E, MUC1, MYO5C, NAV2, NIPA2, NPIPA1, NSMF, NUP50, NXF1,
OAS3, ORM1, OSBPL11, P4HA2, PAPOLA, PARP2, PCTP, PDGFC, PDIA3, PGAM1, PGC, PIK3R1, PITRM1, PLEKHF2, PLK1, PLOD2, PNN, PPP2CB, PRKACB, PRMT1, PRPF19, PRRC1, PSMD1, PSMD2, RAB4A,
RAB5C, RCN1, RIPK2, RRP8, RRS1, RSRC2, RSRP1, S100A10, SAT1, SCG5, SCUBE2, SEC61A1, SEC61G, SERPINA1, SERPINA3, SERPINA5, SERPINB2, SERPINH1, SLC16A1, SLC1A3, SLC25A24, SLC39A6, SLC4A4, SLC6A14, SLC75A1,
SMAD2, SNRNP70, SNX10, SNX5, SPINK1, SPOCK1, SPR, SPTBN1, SRC, SRRT, SRSF1, SST, STK26, TAF1D, TAGLN2, TAP2, TCEAL9, TCERG1, TENT5A, TGFA, THAP12, TIMP3, TKT, TMC5, TMEM97,
TMOD3, TNFAIP8, TNNC1, TOMM20, TPD52, TRIP13, TRPS1, TWNK, U2AF1, UTP3, VAMP3, WFDC2, YES1, ZBED2, ZBTB38, ZDHHC11, ZDHHC6, ZNF24, ZNF432

Down-regulated or lower (247):
IL11RA, HOXC10, IFITM1, ANPEP, OLFM4, DDR2, LEFTY1, RRAGD, STC2, TMEM176B, ADGRF5, PSIP1, HOXA10, DUSP1, CXCL12, TIPARP, STAR, SKAP2, ATP1B1, HMOX1, PHLDA1, PPP2R3C, NR4A3, GLCE, AREG,
CRISPLD2, VAMP5, CNPY3, LYPD3, GYPC, RAP1GAP, NOTCH3, DEPP1, PCNA, HSPA2, IDH1, CSTA, NQO2, IDH2, ORAI3, ZNF586, NMRK1, OLFML3, S100A8, ATF3, PLBD1, ECI1, SLC14A1, ALAD, SLC1A5,
STMN2, IL6, EFEMP1, MEIS2, GGH, STC1, CHAC1, CHST2, ALDH2, FXYD2, FABP5, CD55, GDF15, PCOLCE, SATB2, TAX1BP1, FAT4, SASH3, NAMPT, NID2, GEM, MAN1C1, ETFA, RGS1, CTH,
LDB2, GPM6A, IGFBP4, PCOLCE2, COL6A3, CNN1, MAPK13, HOXD11, LMOD1, ANK2, COL14A1, ADGRL4, PLPP3, KLF4, LBP, PGD, BEX3, SRGN, MCM6, SMYD3, VEGFC, PTGS2, SYT1, PDGFD, KRT13,
ADH5, KRT1, ECM1, AKAP7, TEK, P3H2, PDGFRA, C7, C1QA, FBLN1, CXCL8, JPT1, GALE, LY96, DES, SERPINE2, DEGS1, ITGBL1, SUSD4, LSP1, DSE, PLAT, CALML3, INSIG1, NMU,
WNT5A, RFC2, STYXL1, BDKRB1, ELN, MAB21L2, AOC1, JCHAIN, LHFPL6, CEMIP, S100A9, FBXO9, LTBP1, AMDHD2, SLC2A3, MRPS15, SLC5A6, SRPX, S100A7, IKBKE, AK5, PTGDS, LRRC17, KLF11, KRCC1,
HES1, AQP3, PRKD1, GSTA4, APOD, ITGB2, ADAMTS1, GZMK, GADD45A, MMP19, FDXR, ROGDI, SHB, COXFA4L2, SYNGR3, GALNT11, SOCS3, MOXD1, IER3, GREM1, LPAR1, EVI2A, EHBP1, HSD11B1, STAB1,
SLC2A1, IFI30, LIMCH1, THBD, LEF1, ZNF185, DCN, CDKN1C, ITM2A, IFT27, COXFA4, NR4A2, CD248, SPON2, PENK, PTPRG, WFDC1, PTPN13, SLC38A2, HILPDA, ASMTL, EPHA3, GSE1, TMC6, RTN2,
BLVRB, CH25H, MPV17, CHI3L1, SLURP1, PLEKHA5, CEBPA, HOXC6, PRKAR2B, HBB, HBD, IL1R1, GPR137B, TRMT61B, NUP85, PKP1, FOXG1, DET1, VSNL1, APOLD1, ATRAID, CFH, HGF, CFD, FGFR3,
PLCB1, DLC1, ABCA8, FES, BDH2, EPHX1, TMEM176A, TYROBP, EDNRB, LEPR, COL21A1, F13A1, TFPI, PPP2R5E, MAP4K4, NRP1, PSMB9, TMEM165, DIRAS3, CPA3, SGK1, SLC38A6
